Organism: Homo sapiens
Source: Enrichr library LINCS L1000 Chem Pert
Set type: genes differentially expressed after treatment with a drug or compound
Resource: https://clue.io/

Up-regulated or higher (108):
- AASS (aminoadipate-semialdehyde synthase)
- DNAI2 (dynein axonemal intermediate chain 2)
- GTF2H3 (general transcription factor IIH subunit 3)
- CAPZA2 (capping actin protein of muscle Z-line subunit alpha 2)
- OGT (O-linked N-acetylglucosamine (GlcNAc) transferase)
- DICER1 (dicer 1, ribonuclease III)
- ATP6V0A1 (ATPase H+ transporting V0 subunit a1)
- KAZALD1 (Kazal type serine peptidase inhibitor domain 1)
- TCERG1 (transcription elongation regulator 1)
- SLC14A2 (solute carrier family 14 member 2)
- STIMATE (STIM activating enhancer)
- CCDC144A (coiled-coil domain containing 144A)
- COL19A1 (collagen type XIX alpha 1 chain)
- TCP11L1 (t-complex 11 like 1)
- HLF (HLF transcription factor, PAR bZIP family member)
- GRN (granulin precursor)
- CCDC198 (coiled-coil domain containing 198)
- ACVR1 (activin A receptor type 1)
- PPIC (peptidylprolyl isomerase C)
- AP2S1 (adaptor related protein complex 2 subunit sigma 1)
- KLHL9 (kelch like family member 9)
- ID4 (inhibitor of DNA binding 4)
- ERAL1 (Era like 12S mitochondrial rRNA chaperone 1)
- PPID (peptidylprolyl isomerase D)
- ERLIN1 (ER lipid raft associated 1)
- ZNF148 (zinc finger protein 148)
- EDEM1 (ER degradation enhancing alpha-mannosidase like protein 1)
- HLTF (helicase like transcription factor)
- TANK (TRAF family member associated NFKB activator)
- KIF5C (kinesin family member 5C)
- HOMER2 (homer scaffold protein 2)
- HEMK1 (HemK methyltransferase 1, mitochondrial release factors N(5)-glutamine)
- ADH5 (alcohol dehydrogenase 5 (class III), chi polypeptide)
- PPAN (peter pan homolog)
- CEP76 (centrosomal protein 76)
- ERGIC3 (ERGIC and golgi 3)
- FAIM (Fas apoptotic inhibitory molecule)
- EPS8L2 (EPS8 signaling adaptor L2)
- ZNF223 (zinc finger protein 223)
- ERG (ETS transcription factor ERG)
- FLJ42627 (uncharacterized LOC645644)
- ABCA4 (ATP binding cassette subfamily A member 4)
- NR2F6 (nuclear receptor subfamily 2 group F member 6)
- HEBP1 (heme binding protein 1)
- PPIB (peptidylprolyl isomerase B)
- PPARG (peroxisome proliferator activated receptor gamma)
- AMIGO2 (adhesion molecule with Ig like domain 2)
- ARHGAP22 (Rho GTPase activating protein 22)
- SOX4 (SRY-box transcription factor 4)
- XBP1 (X-box binding protein 1)
- CACNA1D (calcium voltage-gated channel subunit alpha1 D)
- ARIH1 (ariadne RBR E3 ubiquitin protein ligase 1)
- HNRNPH2 (heterogeneous nuclear ribonucleoprotein H2)
- RNF34 (ring finger protein 34)
- NCR1 (natural cytotoxicity triggering receptor 1)
- SASH3 (SAM and SH3 domain containing 3)
- DNASE1L1 (deoxyribonuclease 1 like 1)
- IGLV6-57 (immunoglobulin lambda variable 6-57)
- NPBWR2 (neuropeptides B and W receptor 2)
- CREB1 (cAMP responsive element binding protein 1)
- APBA1 (amyloid beta precursor protein binding family A member 1)
- ARHGAP19 (Rho GTPase activating protein 19)
- IQCH (IQ motif containing H)
- LDB3 (LIM domain binding 3)
- ESR1 (estrogen receptor 1)
- TLCD3A (TLC domain containing 3A)
- EPOR (erythropoietin receptor)
- CPD (carboxypeptidase D)
- RHOV (ras homolog family member V)
- AP1M2 (adaptor related protein complex 1 subunit mu 2)
- KRT8P12 (keratin 8 pseudogene 12)
- PTK2B (protein tyrosine kinase 2 beta)
- PLCE1 (phospholipase C epsilon 1)
- COLGALT2 (collagen beta(1-O)galactosyltransferase 2)
- PNLIPRP2 (pancreatic lipase related protein 2 (gene/pseudogene))
- IL27RA (interleukin 27 receptor subunit alpha)
- IFT122 (intraflagellar transport 122)
- ATP6V0E1 (ATPase H+ transporting V0 subunit e1)
- BIRC2 (baculoviral IAP repeat containing 2)
- SYNGR3 (synaptogyrin 3)
- ITGBL1 (integrin subunit beta like 1)
- PAX4 (paired box 4)
- EIF3M (eukaryotic translation initiation factor 3 subunit M)
- TGM1 (transglutaminase 1)
- ADCY9 (adenylate cyclase 9)
- BCR (BCR activator of RhoGEF and GTPase)
- EPS8 (EGFR pathway substrate 8, signaling adaptor)
- LAP3 (leucine aminopeptidase 3)
- SLC5A6 (solute carrier family 5 member 6)
- UBE2C (ubiquitin conjugating enzyme E2 C)
- SH3BP5 (SH3 domain binding protein 5)
- ZFAND5 (zinc finger AN1-type containing 5)
- ATP1A1 (ATPase Na+/K+ transporting subunit alpha 1)
- NUP214 (nucleoporin 214)
- JPT2 (Jupiter microtubule associated homolog 2)
- ITGB3BP (integrin subunit beta 3 binding protein)
- INVS (inversin)
- BNC2 (basonuclin zinc finger protein 2)
- PTPN13 (protein tyrosine phosphatase non-receptor type 13)
- IL16 (interleukin 16)
- CACNA1I (calcium voltage-gated channel subunit alpha1 I)
- NKAPD1 (NKAP domain containing 1)
- ZC3H7B (zinc finger CCCH-type containing 7B)
- PLS1 (plastin 1)
- ITGB3 (integrin subunit beta 3)
- CYP51A1 (cytochrome P450 family 51 subfamily A member 1)
- TALDO1 (transaldolase 1)
- DAP (death associated protein)

Down-regulated or lower (23):
- CD33 (CD33 molecule)
- BABAM2 (BRISC and BRCA1 A complex member 2)
- ZNHIT3 (zinc finger HIT-type containing 3)
- OXCT1 (3-oxoacid CoA-transferase 1)
- ZNF79 (zinc finger protein 79)
- IGFBP1 (insulin like growth factor binding protein 1)
- UBE3C (ubiquitin protein ligase E3C)
- ACOX1 (acyl-CoA oxidase 1)
- AMOT (angiomotin)
- GINS3 (GINS complex subunit 3)
- EGFR (epidermal growth factor receptor)
- BAD (BCL2 associated agonist of cell death)
- GATA2 (GATA binding protein 2)
- HLA-F-AS1 (HLA-F antisense RNA 1)
- ZNF787 (zinc finger protein 787)
- OGFOD1 (2-oxoglutarate and iron dependent oxygenase domain containing 1)
- PDE4DIP (phosphodiesterase 4D interacting protein)
- DAXX (death domain associated protein)
- PTPN12 (protein tyrosine phosphatase non-receptor type 12)
- ZNHIT6 (zinc finger HIT-type containing 6)
- AQP1 (aquaporin 1 (Colton blood group))
- PRSS23 (serine protease 23)
- AGPAT5 (1-acylglycerol-3-phosphate O-acyltransferase 5)

Set: CPC009 HEPG2 6H-BRD-K52321331-10.0
